Set: Clotrimazole_A-172
Species: Homo sapiens
Database: Harmonizome dataset Tahoe Therapeutics Tahoe 100M Perturbation Atlas
Description: Clotrimazole perturbation in A-172 cell line (Tahoe Therapeutics)
Set type: drug perturbation
Association: gene-drug perturbation associations by differential expression of gene following drug perturbation
Measurement: gene expression by RNA-seq

Increased expression (100):
- PLAT (plasminogen activator, tissue type)
- AKAP12 (A-kinase anchoring protein 12)
- DCBLD2 (discoidin, CUB and LCCL domain containing 2)
- B2M (beta-2-microglobulin)
- DST (dystonin)
- HSP90AB1 (heat shock protein 90 alpha family class B member 1)
- TFPI (tissue factor pathway inhibitor)
- SPTBN1 (spectrin beta, non-erythrocytic 1)
- IFIT3 (interferon induced protein with tetratricopeptide repeats 3)
- ITGA2 (integrin subunit alpha 2)
- CD44 (CD44 molecule (IN blood group))
- APP (amyloid beta precursor protein)
- MAP4K4 (mitogen-activated protein kinase kinase kinase kinase 4)
- ASPH (aspartate beta-hydroxylase)
- RSAD2 (radical S-adenosyl methionine domain containing 2)
- TMSB4X (thymosin beta 4 X-linked)
- CALM2 (calmodulin 2)
- STAT1 (signal transducer and activator of transcription 1)
- HDAC9 (histone deacetylase 9)
- VCL (vinculin)
- WWTR1 (WW domain containing transcription regulator 1)
- NAV2 (neuron navigator 2)
- PRELID2 (PRELI domain containing 2)
- DOCK5 (dedicator of cytokinesis 5)
- LOX (lysyl oxidase)
- CENPF (centromere protein F)
- ANXA2 (annexin A2)
- PALM2AKAP2 (PALM2 and AKAP2 fusion)
- MB21D2 (Mab-21 domain containing 2)
- HNRNPA2B1 (heterogeneous nuclear ribonucleoprotein A2/B1)
- PARP14 (poly(ADP-ribose) polymerase family member 14)
- ABL2 (ABL proto-oncogene 2, non-receptor tyrosine kinase)
- HSP90AA1 (heat shock protein 90 alpha family class A member 1)
- SAMD9 (sterile alpha motif domain containing 9)
- COL3A1 (collagen type III alpha 1 chain)
- SH3KBP1 (SH3 domain containing kinase binding protein 1)
- TOP2A (DNA topoisomerase II alpha)
- NFE2L1 (NFE2 like bZIP transcription factor 1)
- MYH9 (myosin heavy chain 9)
- PPFIBP1 (PPFIB scaffold protein 1)
- FNDC3B (fibronectin type III domain containing 3B)
- OGA (O-GlcNAcase)
- CYTH3 (cytohesin 3)
- LHFPL2 (LHFPL tetraspan subfamily member 2)
- EZR (ezrin)
- ANKRD11 (ankyrin repeat domain 11)
- PSD3 (pleckstrin and Sec7 domain containing 3)
- ITGB1 (integrin subunit beta 1)
- MYOF (myoferlin)
- NRIP1 (nuclear receptor interacting protein 1)
- LDHA (lactate dehydrogenase A)
- RAI14 (retinoic acid induced 14)
- SMAD3 (SMAD family member 3)
- ANLN (anillin, actin binding protein)
- IQGAP1 (IQ motif containing GTPase activating protein 1)
- EIF2AK2 (eukaryotic translation initiation factor 2 alpha kinase 2)
- CALM1 (calmodulin 1)
- ITPRID2 (ITPR interacting domain containing 2)
- IFIT2 (interferon induced protein with tetratricopeptide repeats 2)
- SOX9 (SRY-box transcription factor 9)
- LRRFIP1 (LRR binding FLII interacting protein 1)
- CDH13 (cadherin 13)
- ADAM19 (ADAM metallopeptidase domain 19)
- ZC3HAV1 (zinc finger CCCH-type containing, antiviral 1)
- CEP170 (centrosomal protein 170)
- NHS (NHS actin remodeling regulator)
- ERBIN (erbb2 interacting protein)
- LPP (LIM domain containing preferred translocation partner in lipoma)
- GOLGB1 (golgin B1)
- PLEC (plectin)
- HLA-B (major histocompatibility complex, class I, B)
- DSPP (dentin sialophosphoprotein)
- TAX1BP1 (Tax1 binding protein 1)
- JMJD1C (jumonji domain containing 1C)
- PRRC2C (proline rich coiled-coil 2C)
- IFI6 (interferon alpha inducible protein 6)
- UAP1 (UDP-N-acetylglucosamine pyrophosphorylase 1)
- RASAL2 (RAS protein activator like 2)
- CTNNA1 (catenin alpha 1)
- ZSWIM6 (zinc finger SWIM-type containing 6)
- EIF3A (eukaryotic translation initiation factor 3 subunit A)
- SPTAN1 (spectrin alpha, non-erythrocytic 1)
- ASAP1 (ArfGAP with SH3 domain, ankyrin repeat and PH domain 1)
- MKI67 (marker of proliferation Ki-67)
- FLNB (filamin B)
- HIVEP3 (HIVEP zinc finger 3)
- SQSTM1 (sequestosome 1)
- ARL6IP1 (ARL6 interacting reticulophagy regulator 1)
- IGFN1 (immunoglobulin like and fibronectin type III domain containing 1)
- SDC4 (syndecan 4)
- NEK7 (NIMA related kinase 7)
- PGK1 (phosphoglycerate kinase 1)
- MACF1 (microtubule actin crosslinking factor 1)
- SKP1 (S-phase kinase associated protein 1)
- PBX3 (PBX homeobox 3)
- CD55 (CD55 molecule (Cromer blood group))
- MT2A (metallothionein 2A)
- OSMR (oncostatin M receptor)
- MAP1B (microtubule associated protein 1B)
- CDC42BPA (CDC42 binding protein kinase alpha)

Decreased expression (100):
IGFBP3, ABCA1, VIM, P4HB, S100A6, ADAMTS6, SCD, ABI3BP, COL5A1, SPARC, NDRG1, SUCNR1, PDIA3, COL8A1, DLG1, FN1, SLC38A1, TAGLN2, CUX1, KCNMA1, HSPA5, TRIO, CACNA2D3, INSIG1, DIRAS3,
MX2, DKK1, MRPS6, PTMA, MDM2, RPS6KA2, CD109, TOX, DIP2C, AFF3, GBE1, MEIS2, TANC2, FLT1, IFITM1, P4HA1, RNF168, SH3BP5, DEPP1, FADS2, GDF15, PRKAG2, TPM1, IL7R, POTEF,
LDLRAD4, CD99, FTL, DGKG, S100A4, NEDD4, KRT81, ACTG1, CALR, EPAS1, MTCL1, TNS3, PDXK, SLC39A11, TPM4, IL32, TAPBP, DCLK2, HSP90B1, COL1A1, SERPINE2, CD81, SORBS2, ULK1, IKBIP,
GULP1, PIK3C2A, IL1RAP, PRKRIP1, FTH1, HSPB1, CYB5R3, TGFB1, LMNA, SERPINE1, RAB1A, TTYH3, SMIM44, ZFP36L1, LRRC17, PPDPF, NGLY1, CMIP, VAT1, VDAC1, ITGA3, RPS27L, PTPRG, COL27A1, SLC39A14
